BRD-K71980706
Homo sapiens, Harmonizome dataset LINCS L1000 CMAP Chemical Perturbation Consensus Signatures

Set type: small molecule perturbation
Association: gene-small molecule associations by differential expression of gene following small molecule perturbation
Measurement: gene expression by L1000 assay

Increased expression (2):
- CDC25B (cell division cycle 25B)
- STAP2 (signal transducing adaptor family member 2)

Decreased expression (3):
- TUBB6 (tubulin beta 6 class V)
- E2F2 (E2F transcription factor 2)
- LSM5 (LSM5 homolog, U6 small nuclear RNA and mRNA degradation associated)
